Organism: Homo sapiens
Source: Harmonizome dataset LINCS L1000 CMAP Signatures of Differentially Expressed Genes for Small Molecules
Set type: small molecule perturbation
Association: gene-small molecule associations by differential expression of gene following small molecule perturbation
Measurement: gene expression by L1000 assay

Increased expression (53):
1060P11.3, ABCB6, ABHD4, AKR1C1, CA12, CD163, COMT, CPA3, CSGALNACT1, CTSL, CXCL8, CYP1A1, CYP1B1, DEFA5, EPHX1, G6PD, GCLM, GOLM1, GPX2, H1-0, H2BC12L, H2BC21, H2BC5, HMOX1, HSPA1A,
IRS2, LTF, ME1, NQO1, PCDH9, PDLIM5, PIR, PNKP, RAP1GAP, RARRES1, S100A8, S100A9, SLC7A11, SLC7A7, SORD, SOX9, STC1, TBX3, TCN1, TGFBI, TMEM158, TMT1A, TP53I3, TRBC1, TRIM16,
TSKU, TSPO, TXNRD1

Decreased expression (47):
- AMIGO2 (adhesion molecule with Ig like domain 2)
- NNMT (nicotinamide N-methyltransferase)
- TACSTD2 (tumor associated calcium signal transducer 2)
- KRT14 (keratin 14)
- ZNF512B (zinc finger protein 512B)
- LUM (lumican)
- ADH1B (alcohol dehydrogenase 1B (class I), beta polypeptide)
- SPON1 (spondin 1)
- GNAS (GNAS complex locus)
- GUCY1B1 (guanylate cyclase 1 soluble subunit beta 1)
- CCNA2 (cyclin A2)
- TSPAN8 (tetraspanin 8)
- ADGRL2 (adhesion G protein-coupled receptor L2)
- RNF138 (ring finger protein 138)
- POLE2 (DNA polymerase epsilon 2, accessory subunit)
- XBP1 (X-box binding protein 1)
- HPGD (15-hydroxyprostaglandin dehydrogenase)
- RBBP8 (RB binding protein 8, endonuclease)
- C7 (complement C7)
- EIF5A (eukaryotic translation initiation factor 5A)
- TPM2 (tropomyosin 2)
- DPYSL2 (dihydropyrimidinase like 2)
- INSIG1 (insulin induced gene 1)
- IFITM1 (interferon induced transmembrane protein 1)
- PDGFRA (platelet derived growth factor receptor alpha)
- JCHAIN (joining chain of multimeric IgA and IgM)
- MCM7 (minichromosome maintenance complex component 7)
- ARMCX1 (armadillo repeat containing X-linked 1)
- PTGIS (prostaglandin I2 synthase)
- TFPI2 (tissue factor pathway inhibitor 2)
- RFTN1 (raftlin, lipid raft linker 1)
- ACAT2 (acetyl-CoA acetyltransferase 2)
- TOP2A (DNA topoisomerase II alpha)
- COL3A1 (collagen type III alpha 1 chain)
- TRIB3 (tribbles pseudokinase 3)
- CP (ceruloplasmin)
- ENPP2 (ectonucleotide pyrophosphatase/phosphodiesterase 2)
- GINS1 (GINS complex subunit 1)
- EIF1AY (eukaryotic translation initiation factor 1A Y-linked)
- IRF8 (interferon regulatory factor 8)
- DPP4 (dipeptidyl peptidase 4)
- SPRED2 (sprouty related EVH1 domain containing 2)
- GUCY1A1 (guanylate cyclase 1 soluble subunit alpha 1)
- FHL1 (four and a half LIM domains 1)
- SCGB2A1 (secretoglobin family 2A member 1)
- TMPO (thymopoietin)
- NPY1R (neuropeptide Y receptor Y1)

Gene list: BRD-A18725729_2-[(chloroacetyl)(4-chlorophenyl)amino]-N-cyclohexyl-2-(4-methoxyphenyl)acetamide_MCF7_24.0_h_10.0_um
